Organism: Homo sapiens
Source: Enrichr library LINCS L1000 Chem Pert
Set type: genes differentially expressed after treatment with a drug or compound
Resource: https://clue.io/

Up-regulated or higher (34):
- HSD17B11 (hydroxysteroid 17-beta dehydrogenase 11)
- IMPG1 (interphotoreceptor matrix proteoglycan 1)
- HTR3A (5-hydroxytryptamine receptor 3A)
- PRPF18 (pre-mRNA processing factor 18)
- TJAP1 (tight junction associated protein 1)
- PDE4DIP (phosphodiesterase 4D interacting protein)
- NR0B2 (nuclear receptor subfamily 0 group B member 2)
- NR0B1 (nuclear receptor subfamily 0 group B member 1)
- EIF2B3 (eukaryotic translation initiation factor 2B subunit gamma)
- HTR2C (5-hydroxytryptamine receptor 2C)
- CPNE6 (copine 6)
- AURKA (aurora kinase A)
- CA4 (carbonic anhydrase 4)
- DPM3 (dolichyl-phosphate mannosyltransferase subunit 3, regulatory)
- PLS1 (plastin 1)
- UBE2C (ubiquitin conjugating enzyme E2 C)
- GPR37 (G protein-coupled receptor 37)
- FZD1 (frizzled class receptor 1)
- RUVBL1 (RuvB like AAA ATPase 1)
- HDAC6 (histone deacetylase 6)
- MTERF3 (mitochondrial transcription termination factor 3)
- FAM149B1 (family with sequence similarity 149 member B1)
- CAT (catalase)
- CPSF7 (cleavage and polyadenylation specific factor 7)
- DECR2 (2,4-dienoyl-CoA reductase 2)
- FCGR2C (Fc gamma receptor IIc (gene/pseudogene))
- DDX28 (DEAD-box helicase 28)
- ESR1 (estrogen receptor 1)
- CD320 (CD320 molecule)
- HAVCR1 (hepatitis A virus cellular receptor 1)
- IGFBP1 (insulin like growth factor binding protein 1)
- ZKSCAN5 (zinc finger with KRAB and SCAN domains 5)
- MAGI1 (membrane associated guanylate kinase, WW and PDZ domain containing 1)
- MAPRE3 (microtubule associated protein RP/EB family member 3)

Down-regulated or lower (26):
- MRPL24 (mitochondrial ribosomal protein L24)
- REEP4 (receptor accessory protein 4)
- PRKCI (protein kinase C iota)
- PTPN21 (protein tyrosine phosphatase non-receptor type 21)
- DYNLT3 (dynein light chain Tctex-type 3)
- AP1M2 (adaptor related protein complex 1 subunit mu 2)
- SNHG20 (small nucleolar RNA host gene 20)
- CD55 (CD55 molecule (Cromer blood group))
- FNDC4 (fibronectin type III domain containing 4)
- AXIN1 (axin 1)
- KCTD5 (potassium channel tetramerization domain containing 5)
- NPAS1 (neuronal PAS domain protein 1)
- ITIH4 (inter-alpha-trypsin inhibitor heavy chain 4)
- ATP9A (ATPase phospholipid transporting 9A)
- CBFA2T2 (CBFA2/RUNX1 partner transcriptional co-repressor 2)
- CETN2 (centrin 2)
- GAR1 (GAR1 ribonucleoprotein)
- NOTCH1 (notch receptor 1)
- ZNF79 (zinc finger protein 79)
- BATF (basic leucine zipper ATF-like transcription factor)
- EPB41L1 (erythrocyte membrane protein band 4.1 like 1)
- CYBB (cytochrome b-245 beta chain)
- PKLR (pyruvate kinase L/R)
- ARL4C (ARF like GTPase 4C)
- LOXL1 (lysyl oxidase like 1)
- DSG2 (desmoglein 2)

Gene set: CPC007 HA1E 24H-BRD-K06020002-10.0
